Organism: Homo sapiens
Source: Harmonizome dataset CM4AI KOLF21J CRISPRi Gene Perturbation Atlas
Set type: gene perturbation
Association: gene-gene perturbation associations by differential expression of gene A following perturbation of gene B
Measurement: gene expression by RNA-seq

Increased expression (252):
AQP4, KLF9, CLEC4G, CD248, HUS1B, ACCS, FAM90A1, ASB18, SLC26A3, BTNL9, SMYD1, TBPL2, DCAF4L1, CCL25, HHEX, IL17REL, MBOAT4, STAB1, C8orf48, DAO, TFEB, PRCD, DENND6B, FOXP3, GSDMA,
CSNK2A3, BMP5, HLA-DPA1, GJC2, TSSK1B, CD34, ACADL, GJB3, FXYD3, ABRA, PEAR1, FOXA1, ROBO4, CELF6, CYP2E1, GLUD2, ALPK2, CRYGC, VWC2L, SMCO3, EMCN, CYP4A22, PRDM12, RGPD3, GNAT1,
OR13C3, GUCY2F, PTGFR, FAM221B, PRDM13, GPR20, TLX2, GALR3, C6orf58, TAFA3, CD22, GSTM5, LVRN, BFSP2, LRTM3, GPRASP3, EIF2S3B, SPATS1, PTH1R, OTOA, AVPR1A, LTB4R2, MYH6, CXCL13, KRT81,
ADRB1, TRARG1, CIROP, COXFA4L2, CATSPERH, SPMIP7, CIMIP4, EPCIP, CPNE8-AS1, C17orf114, C8orf90, CIBAR2, STPG3, H2AC1, WDR64, OSTN, ITK, IRF5, SCRG1, IL12RB1, LBHD1, ZNF98, SIX6, CFAP45, RNF17,
ABCC9, ASB15, CHRD, PGC, DYNAP, NPIPB8, PABPC1L2B, OOSP1, PTH, VCX3B, CCR8, PIWIL3, RASAL3, FAM186A, PRRT4, SLC6A1, LPA, LRRC46, SLC6A12, CPA2, MEFV, APOC2, CLEC4C, SNX31, POU2AF1,
RANBP3L, RSPH10B, TTC9B, HKDC1, TMEM202, CALHM3, OXGR1, EDN2, KLHL6, DHH, CTAGE1, ANKRD60, KLF1, PRM1, GOLGA6D, ADAM2, C2CD4B, SERPINA5, CLEC18C, ORM2, ANKDD1B, LGALS14, SLC25A34, ERVV-1, ABLIM3,
KLHDC1, IL27, CNR2, TMEM255A, LEUTX, RIBC1, MYH7B, P2RX6, KLK12, CWH43, PTPN22, SLCO2B1, SCNN1B, GSTA2, NTN5, PRTN3, PSG9, OR52N2, FNDC8, HEMGN, AGR2, SLC7A4, TGM7, TMIGD3, PRAM1,
CCDC166, STMND1, SUN3, EPO, AOC1, RERGL, TMEM156, NUTM2D, PLGLB1, GREM1, PSMA8, HSPB7, DNAH8, USP17L7, CD80, TAS2R42, LANCL3, PGM5, KIF4B, CD177, GCM1, PADI1, CIB4, CYBB, KDM5A,
TSGA10IP, SCUBE2, ACRBP, MAP4K3, FLT1, NPTN, USPL1, TSGA10, ZNF45, RPL31, PPIL4, C4orf36, TTC23, PIK3CD, NOS1AP, SLC7A5, SH3TC2, CATSPERD, GMNC, VPS26B, ARHGDIG, TMEM86B, ATOH1, CCDC110, CRYBG1,
OAZ1, ZNF614, BZW2, CDR2L, DAPK3, KANSL2, ZNF91, ZC3H13, SCOC, APPL1, NFE2L1, DCUN1D3, TMEM163, MFSD2A, HSPB8, DPF1, AHDC1, TIMM9, HIPK1, TRMO, PLEKHH3, MYH10, B4GALNT4, SEPTIN8, KANSL1L,
INSYN2A, ANKIB1

Decreased expression (109):
TTPAL, TRAM1L1, ASPG, TRPV3, TNS2, TMEM272, RBM5, FAM120AOS, PALM, CRAT, ACP5, LEMD1, ADD1, GCNA, USP8, LGALSL, ARG1, ELFN2, PBOV1, MYCT1, PLAAT2, KCNK15, CLUL1, GABRA1, LKAAEAR1,
OPRM1, ADCY4, CD68, EIF4E1B, AKAP3, CD160, MSANTD1, BNC1, CALHM2, ENTPD3, BTNL2, CCDC92, KISS1, RIPPLY2, PCDHB12, CYP2A13, NXPH3, APOB, PWWP3B, ZSCAN16, UQCRH, UQCRHL, C5orf63, PNPLA7, R3HCC1,
HEY1, SNRPD3, TMEM14C, TK1, IFI16, SHTN1, OSBPL10, AOPEP, TPP2, MYLK, CD247, TUBA8, PPP1R36, ZBTB17, KRTCAP2, INTS10, RPS6KB2, PAK2, GLCCI1, CDK9, SPTB, PPARG, FAM162B, SCP2, SLC39A10,
MATN1, SWAP70, IKZF3, CRIPTO3, LETM2, NAT9, AKIRIN2, CLPTM1L, PCYT2, ASCC2, GPX8, SEPTIN1, ADGRF3, CNOT7, OCLN, RPL10, TIMP2, FHIP1A, ZNF692, DYRK2, BRD3, FOXO3, ENPP2, RASL11B, ATP6V1G1,
SLC44A1, GID8, HEXIM2, ST8SIA2, MBD5, PLA2G3, FXYD7, HBP1, SLC35E4

Gene set: SH3D21
SH3 domain containing 21.  (NCBI Entrez Gene Database, 79729)
